Gene set: AB-22-AI49_0.1uM
Species: Homo sapiens
Database: Harmonizome dataset NIBR DRUG-seq U2OS MoA Box Gene Expression Profiles
Description: Dose=0.1uM, Arbaclofen, GABA(B) Agonists targeting GABBR1, GABBR2 (Novartis, 44602)
Link: https://pubchem.ncbi.nlm.nih.gov/compound/44602
Set type: drug perturbation
Association: gene-drug perturbation associations by differential expression of gene following drug perturbation
Measurement: gene expression by RNA-seq

Increased expression (2):
- SH2D4B (SH2 domain containing 4B)
- SKP1 (S-phase kinase associated protein 1)
